BRD-K77150932
Homo sapiens, Harmonizome dataset LINCS L1000 CMAP Chemical Perturbation Consensus Signatures

Set type: small molecule perturbation
Association: gene-small molecule associations by differential expression of gene following small molecule perturbation
Measurement: gene expression by L1000 assay

Increased expression (272):
PPP4C, CCDC85B, CAMK1, SPTB, KANK3, G0S2, PEPD, ANKRD2, MXRA7, TWF2, GPR37L1, GAMT, MOSPD3, HNF4A, TAGLN, FPGS, RASGRP2, PRMT7, EEF1AKMT2, TIPRL, DES, MRPL12, PSMD13, PYCR3, SPIDR,
CD79B, SLC25A11, TEAD1, SLC12A4, B4GALT7, NKX2-8, RAB31, MPG, GPR135, LSM7, OPRL1, KCNIP2, C1orf54, ONECUT2, SDHAF1, KRT33A, ETV3, APOA4, PHKG1, GRTP1, MAP1LC3C, OSGEPL1, PSMA6, REM1, POU3F2,
ZNF576, DBH, BCL7C, MRPL20, RMDN1, GET3, PRDM16, MTF2, MYBPC3, KLHDC3, ICOSLG, TMEM106B, HEMK1, SNN, MAP3K13, PLCH2, MYO15A, NIP7, CHRNG, NDUFB8, LSM4, ADRA2B, ARL6IP4, FZR1, KLF5,
MRAS, SSTR5, AKIP1, GFER, FNDC4, SNTG2, ADAM9, SPEG, SREK1IP1, NR1D2, ADGRF1, GATC, ABHD17A, POU3F4, TFAM, LST1, DEXI, LYRM9, PKIG, HS6ST1, SSNA1, MAFK, DYRK1B, UGCG, GCHFR,
NOP14-AS1, HAND1, PTGES2, SLC27A5, CDH22, ELAC1, SLC52A1, UEVLD, CLDN5, SASH3, NDUFS7, NSL1, B9D1, FGF6, ICAM2, EMC6, BICDL1, LSM12, RWDD2B, NABP2, GPD1, GET1, CYC1, EPN2, H1-3,
RAB40C, ACOT8, AGAP2, NUBP2, EIF4A1, TSSC4, FBXL8, PCYT2, DIABLO, NDUFB7, RNF170, SLC18A3, GBX2, MYL9, CD300A, METRN, MADCAM1, RFC2, SDC2, P2RX3, IL3RA, S1PR4, IFT52, METTL22, UBE2N,
RRAS, CYP2W1, CEND1, RNF141, DNAH17, PSRC1, NOVA2, ASIP, H2AC18, ZNHIT1, GPX1, COX7A1, ZNF771, MRPL2, MACROD1, ATP5MC1, RAB40AL, RAD51D, CDX4, SYP, EMC9, TEX13B, WSB1, IL17RC, DRG2,
RLIG1, RAP2A, THAP3, RAMP1, PHF7, GTPBP8, KCNQ3, ERH, LMX1B, TOLLIP, LIN7B, KLK15, SNX17, HRH2, OR10H1, TCAP, PSPN, HS1BP3, PYY2, BTBD1, CA11, CRACDL, C12orf43, DDX51, BORCS8,
SCNN1D, HYAL2, NSG2, ABCG4, CNN1, GPR20, ADORA1, PPP1R37, SLC35A3, RFX2, CACNA1G, LDAF1, RFK, PCDHGA10, STUB1, GNA11, ELP5, GABRA1, RENBP, ABHD8, CD52, STK11, CUEDC2, TUSC2, ARF5,
ALX3, AK1, GADD45GIP1, FBXO40, LGALS1, POP4, ASIC4, LYRM1, SEMA6B, AKAP4, SCG5, SCN2A, FFAR3, SLC6A11, LRRN3, UBE2D4, GOLGA7, SLC1A7, PPARA, ATP5MJ, SLC50A1, MAPRE3, LRRC40, MILR1, CINP,
RPA3, PDE9A, AQP4, CMC2, PAX3, GEMIN6, UTP14A, ABHD10, H1-1, EPHA4, COX11, NECAB3, RWDD1, TIMM8B, PITX3, ERI3, HAAO, EXOSC9, USP14, GADD45G, NXT1, RBFOX1

Decreased expression (273):
SF3A1, TRIP12, ZC3HAV1, WNK1, IQGAP1, MDC1, ZBTB40, TAPBP, TPR, RBM6, UBR4, HUWE1, SMC1A, MCM3AP, RBM5, ADAR, FAM20B, ARHGAP1, ZNF227, CDK2, ZNF638, PCBP1, HNRNPU, SON, RIPOR2,
TPP1, PKD1P1, KDM6A, SETD1B, AFF1, RREB1, DDX17, PRPF8, EP400, PABPC1, SEC31A, FBXL7, ZC3H11A, NPIPA1, SMARCA2, PROSER1, ZBTB3, YLPM1, UPF2, MBTPS1, PDHA1, UBA1, HIVEP1, AHNAK, FAM193A,
CREBBP, NCOA6, ADD2, PHIP, TMEM131, ADNP, PRRC2C, STARD5, MED12, TMEM109, GLI3, PHC1, GIGYF2, MARF1, KAT7, ZFYVE26, LARP1, ZXDC, AACS, APOL6, ECPAS, ARID5B, YY1AP1, EPRS1, GRB10,
WASF2, BRD7, SEC63, DDX5, SMARCC1, PLXNA1, MAN2B2, FSCN1, ELMO1, IARS1, PRPF3, DHX16, YTHDC1, AARS1, NBR1, IGF2R, TAP1, RAPGEF2, NOL9, NCOR1, CASC3, DROSHA, KLHL3, ATF7IP, IK,
CCNI, ATXN1, ARHGAP32, SLTM, TRIM26, SRPK1, RNF10, CNOT1, PCNX1, KLF8, DDX3X, USP12P1, HCFC1, FNBP4, SLC35E2B, XPO7, MXRA5, ZFAND5, PARP6, ANKS1B, DAZL, GOLGA3, MYOF, NCOR2, ZSCAN32,
AUTS2, GPR107, FOCAD, PLAG1, BPTF, MTMR3, MGAM, SLC36A1, ARHGEF2, IL2RG, NXF2, ATG13, SPTBN5, ABCF1, RPAP1, TNS3, ERBB3, PPWD1, AQR, SEC14L1, AGO2, HNRNPA2B1, TGOLN2, KCNV1, KDM3B,
HSD17B4, VCP, TXLNA, CPSF6, C2CD3, ITSN2, MBD1, NUP214, RPL4, BAG6, MARS1, SLC7A1, RSF1, GPATCH8, HERC2, CBX5, FRYL, DNAJA1, PRDM10, PIEZO2, ZNF208, ZNF83, HERC1, CKAP5, SKAP1,
GNE, VPS39, TUG1, SEC16A, CRYBG1, RANBP2, GSPT1, USP9X, SYNE3, PARP4, CRTC3, CTNNA1, HNRNPA1, MLEC, WDR26, KCNJ2, COL14A1, TARS1, TADA2A, EIF4B, ALDH5A1, ZMYND8, RPGR, DOCK10, PHKA2,
QRICH1, FOXJ2, MTREX, GCC1, CUL4A, PZP, BTAF1, HSP90AB1, ALG13, PPT2, LRRC8B, UPF3B, ERMAP, FOXJ3, SRSF4, CYP2B6, C2orf68, TAAR2, RNF38, KMT2B, SEMA4A, PITRM1, TIMELESS, SAP30L-AS1, FAF2,
TSC1, GON4L, PPEF2, DENND4A, ANKRD10, PABPC4, MPZ, PI4KA, ZNF609, HMBOX1, PHF8, DENND4B, MARK3, ANKRD17, ZNF492, SEL1L, DYNC1H1, DNAJC13, EIF4ENIF1, ZNF318, IFI16, MYO9A, WASHC5, ARHGEF12, NUDT13,
PTPRC, MAML1, ANKRD55, UBE2Q1, SETDB1, IMMT, CPSF7, CYP26A1, POLR3E, TRIM27, HNRNPM, CES3, ZNF274, PDXDC1, PMAIP1, VLDLR, TSBP1, TJP2, HTATSF1, SNX27, NOTCH2, SP2, DHX9
